Cell-essential genes in PL-21
Homo sapiens, BioGRID ORCS

The Wang et al., 2017 library contains the Wang et al., 2015 library + a sub-library targeting 497 additional protein-coding genes

Cells: PL-21 (Lymphoma or Leukaemia Cell Line)
Setup: Timecourse, 14 Doublings
Phenotype: cell proliferation
Library: Focused Ras Synthetic Lethal Human CRISPR Knockout Library (CRISPRn, knockout, Cas9)
Format: Pool, negative selection
Genes scored: 18663
Analysis: Log2 Fold Change (L2FC)
Hit criterion: Score.1 (CRISPR Score (CS)) < -1.0
Study: Wang T (2017), PMID 28162770

Hits (2036):
ATP2A2, RPL23A, PTPMT1, MYB, MYC, RPL36, RAN, RACK1, RPS3A, TFRC, TXNL4A, EIF3G, COPG1, COPB1, DNM2, RPS8, PRPF19, RNGTT, MRPL41, SNRPF, RCC1, XPO1, WDR1, RPL8, WDR75,
VCP, H2AC18, H2AC19, SRSF2, RPL38, PCNA, GPN2, SARS1, CCT2, MVD, PSMB4, GINS2, RPL32, NELFB, HSPE1, CDK6, PSMA3, TUBB, TRMT112, PRPF8, EIF2S1, GMPPB, IARS1, UMPS, RPL15,
TIMELESS, POLE, HDAC3, PSMD11, SOD2, LRR1, MRPS16, EXOSC6, TAFAZZIN, SRSF1, H2BC13, DDX49, TIMM10, TUBGCP2, DNAJC9, RRM1, DDX21, MED17, DBR1, PSMA7, PSMG3, MED1, RPS13, HSPA5, RPL6,
RRM2, TMED10, WASHC1, CCND3, ALG2, GFI1, RPL9, LSM11, EXOSC4, GNG5, RUVBL2, KIF15, SF3A3, SMC3, RUVBL1, CDC45, RPL37A, PLK1, CDC16, ATP6V0C, DDX54, RPL35, COPB2, STK11, EEF2,
POLR2L, RBM25, MED16, IRF2BP2, RPS19, H4C14, H4C15, NUP85, DUT, RPL13, RFC5, CAD, NMT1, NAA25, CEBPA, RPL14, H4C11, H4C12, RPL18, ECD, RBM14, RBM14-RBM4, HAUS5, PSMC3, ATP5F1D,
YARS2, NSMCE3, SCAP, VPS28, RPSA, TRRAP, SF3B3, CCT3, MRPS11, POLE2, SMC4, RBM17, SF3A1, EIF4A3, FAM86B2, ATP1A1, CLPB, SMU1, IMP3, OGDH, TBCC, BCL2, ZBTB11, CKAP5, POLE3,
RPP21, GTF2H4, MARS1, HSPA9, HGS, CDK13, PRMT1, H2BC3, NRF1, SDHB, SMC5, FARSB, EIF4G1, NOC4L, ARL2, NUP98, POLR1B, PSMD3, DPAGT1, PCBP1, WDR74, PPP4C, H3C13, DDX51, ARCN1,
MRPS26, MFAP1, PSMD2, POLR2A, KIF11, RPS9, NUP160, MED11, DHDDS, KPNB1, RPL10, SF1, BUB3, NCAPD2, GAPDH, WDR77, RPS6, DYNC1H1, CIAO1, RPS23, INTS3, HMGB1, RAF1, RPS28, RPL27A,
CDC123, IARS2, POLR2I, FNTB, CLP1, CHORDC1, ISCU, ESPL1, DHFR, MED19, SPI1, ATP6V1F, H2AC20, KAT6A, SNRPD3, TONSL, ACTB, TOP1, ERCC2, SPOUT1, MRPL34, TRIM28, AIRIM, PSMD13, DTYMK,
UTP20, LDB1, H2BC4, SCD, SMG5, CEP57, TYMS, ACIN1, RPS27A, CTU2, EPC2, TRAPPC4, COMMD3, PDCD2, CTPS1, TNPO1, H3C15, H3C14, PELO, TRAPPC1, SLC7A6OS, POLR2G, RPN1, GAK, IGF1R,
DHX33, SF3A2, WDR43, TADA1, RAD9A, KRI1, ADSS2, DCAF1, EMG1, CDCA8, PREB, FBXW11, RPS14, SDHA, MRPS34, DCAF7, RPS11, NARS1, MCL1, TPX2, YRDC, CHAF1A, OPA1, MED12, TMED2,
ATXN2L, VARS1, CCT8, EP300, DDX46, ZCCHC14, BUB1B, UTP4, ATP6V1A, EIF6, RPL28, IBA57, BRIX1, DCTN5, H2AC15, MRPL20, SNRPE, DIS3, SCYL1, KTI12, WNK1, PRMT5, IRS2, RPL3, CHMP6,
SEC22B, PNKP, PPIL2, QARS1, ELAC2, MCM3, AFG2B, RPL23, FAM50A, UBE2M, NCAPH2, 729574, CHMP7, PRIM2, SP1, SUPT5H, AHCY, MYBBP1A, EEF1A1, TSR2, SNAPC5, VPS25, ZEB2, SNRNP25, CIAO2B,
RPL18A, ZC3H4, ZNF622, PRPF38B, HAUS1, RPS4X, UQCRC1, EFTUD2, CCT4, PUF60, RPL37, MTHFD1, GCN1, SLC5A3, PYROXD1, DDX56, SART1, MCM2, NHP2, SMC2, RPS12, DNAJC11, PRPF31, NOP58, CTDSPL2,
RPS15A, CPSF1, GPS1, PCF11, ZNHIT2, PGK1, CCNH, H2BC15, DDOST, KRAS, RPS17, PPAT, CFAP298, DDB1, GABPB1, COPZ1, ALAD, ARHGAP45, RPL30, CHERP, POLR1F, PSMC4, PSMD14, H2BC7, COPS6,
NRDE2, AAMP, NSF, EIF3A, BIRC5, ADSL, TBCB, POLD2, UTP3, TAF6L, RARS1, RIF1, SOD1, MRPL53, LAS1L, IQGAP3, SUGP1, POP5, FAU, URB2, DSCC1, RBM39, MAK16, GART, MED13L,
XPO5, ZFC3H1, MTPAP, RPL4, SARS2, GTF3C5, SSU72, MED7, YME1L1, SHQ1, GOLGA6L1, H2AC14, GEMIN5, SDHD, BRD4, RPLP0, IFFO1, NDOR1, YIPF5, RNH1, RPL24, DDX1, RFC3, MRPL57, RPLP2,
RBBP6, EARS2, FKBPL, ORC1, RPL7A, U2AF1, CDK1, UTP23, VPS29, PSMD7, SRSF3, CPSF2, NSL1, LONP1, PLRG1, PGD, PI4KB, RPS15, SPAST, HSP90B1, TARS1, CBLB, UBA5, PHLDB3, PSMB3,
DNMT1, H2BC5, ATP6V1B2, TSLIG1, PIK3C3, KAT5, THOC2, EMC7, ENO1, PREX1, SAP30BP, HSF1, YAE1, NOB1, EXOSC10, DHODH, ERCC3, NPRL3, POP7, RABGGTA, NUDC, UGDH, ANAPC2, POLA1, ADRM1,
DNAJC17, BYSL, FAM86B1, UNC45A, SMARCB1, INCENP, DPH3, IRX6, ANAPC11, SEC61A1, GFPT1, H2AC21, SUPT6H, UTP6, TMEM167A, DHX15, HCFC1, MAU2, MCM6, SETD2, UBL5, NSD3, CCNT1, COPA, NOP9,
NCAPG, LIN52, COQ5, RPS16, HMGCR, NCAPH, DARS1, BRPF1, HNRNPA2B1, WEE1, BTAF1, ATP6V0D1, CCT5, CDT1, PPP2R1A, VHL, RCC1L, CENPM, POLR3H, EIF3B, MED14, SON, PAFAH1B1, CES2, RIC8A,
ZNG1C, ZNG1E, PSMD1, SF3B2, GET1, PSMC6, DDX23, ALDOA, YTHDC1, GNAI2, POLR1C, VPS13D, CYB5B, REXO1L1P, TRMT61A, UBTF, EIF3CL, SNRPD2, ANP32CP, GEMIN4, CAPZB, STAG2, MRPS24, FARSA, NUP133,
POLR2B, PPP2CA, PRCC, RNF4, PDCL, MASTL, SUPV3L1, ABCB7, WDR3, ANAPC4, NUP188, RGPD5, RGPD6, DOLK, HSD17B10, NPLOC4, PPWD1, CFL1, HSD17B12, MBTPS2, GLRX5, PARG, HARS1, VMA22, CHMP4B,
PTPN23, RBM8A, BUD23, RNF113A, TUFM, POLR2D, RBM22, RPL5, POLR2J3, PWP2, RPS18, PSMC5, SMC1A, TBL1XR1, MPI, SF3B5, PSMA6, DHX37, IKZF1, PFN1, TRNAU1AP, MTG2, XRCC3, AFG3L2, MRPL17,
ZC3H3, PRPF3, DMAP1, NPIPB5, H2AJ, RUNX1, MRPS18B, NUMA1, RSRC2, TOMM22, PPP6C, WAPL, HNRNPU, CCNA2, MPHOSPH10, TRIR, NBPF10, DNM1L, DONSON, CTAGE8, NXF1, PABPC1, EIF4A1, NOTCH2NLA, DNLZ,
MICOS10, TAF3, ACTL6A, CAND1, GGA3, CLNS1A, SGF29, NDC80, TTI2, EXOC8, MARCHF5, DPH3P1, MRTO4, MCM7, UBA3, ZFP36L2, ELL, UBA52, RPL27, EIF2B1, COG4, BPTF, POLR3K, CDC34, NGRN,
PPP1R18, KAT8, WDR12, ALYREF, RBBP4, RAB5C, RPS5, RBM19, NFS1, DARS2, KIF14, RPS3, SPC24, DICER1, MCM5, ARPC4, CDIPT, LTV1, WDR55, ACACA, ATP5F1B, MRPL43, PSMD12, TSEN54, EIF3I,
GOLGA6L4, CCNF, DPY30, FURIN, SS18L2, KARS1, KDM1A, EIF1AD, TELO2, GRWD1, RAD51D, TGFBRAP1, TUBA1B, WDR46, SETD1B, SHOC2, NBPF1, COA5, MBTPS1, RPAP1, EIF5, H3-3A, HINFP, TEAD2, MRPS25,
CUL1, DAP3, DDX39B, FEN1, NOP2, NUF2, CCT7, CENPW, RPS10, METAP1, PSMA2, ATP6V0B, PEDS1-UBE2V1, LSM2, U2AF2, USP17L21, ZNF574, COPE, GFER, PSMA5, EIF2B3, KCNQ5, POLR2C, RAD21, RPS7,
MRPL47, NCAPG2, SEPHS2, XYLB, AQR, CBFB, EIF2B5, SRRT, TWNK, PEX16, GTF3C1, MDN1, PRKAB1, H2BC9, MRPL33, PFAS, SNRPB, TTC1, EXOSC5, GET4, CSNK2B, EIF2S3, MED13, RPL12, RPS2,
CHRNA10, WDR36, POLR2J, H2BC11, NOL10, ZNG1B, GMPS, RRS1, NUDT3, ARID1A, CAND2, HNRNPK, XAB2, MRPL39, NUDT21, ALAS1, CCDC47, UHRF1, ZNG1F, UNC13A, EIF3C, MSTO1, POLG2, MRPL44, COPS5,
POLR3C, NOL6, SPTLC2, ATIC, NAT10, PTMA, DNAJA3, H2BC21, PEX5, SEC13, ATP6AP1, WDR18, DCPS, PHF5A, CDC27, GTF2H3, PSMA1, ATL2, LAD1, RPP38, GNL3L, UROD, NOP56, FANCD2, MRPS10,
SRP54, ABCF1, ZNF317, MED20, NIPBL, AARS1, PPA2, RPS20, PMVK, CHMP2A, CT45A2, METTL1, RPS21, GPN3, TANGO6, CUL3, PGM3, NCOR2, CERS2, MEAF6, SMARCD1, DIMT1, RTF1, AHCYL1, ATF4,
BOP1, PWP1, RAE1, ZFYVE9, WASHC5, PSMC2, METAP2, TADA2B, PPP4R3B, URM1, PRPF6, TCOF1, SACM1L, PAK1IP1, RFC2, CSRNP1, EXOSC3, CIAO3, TAF1, MED9, PMF1, UBAC2, PHB1, COA7, TUBG1,
WARS1, NUP93, TAF6, ZBTB17, NOP16, PSMB6, HTRA2, SLC25A3, DXO, SRF, AURKB, CNOT1, RPS25, DUSP12, ORC4, PLEKHG2, FARS2, NUDT4, PRELID1, RPS29, NUBP1, DDX47, RAD51C, USO1, TSEN34,
SOX4, CDS2, FLI1, CABIN1, POLR2E, CEBPZ, MRPL21, C6orf47, H2BC14, DDX55, RPL17, NCBP2, SLC6A12, BCAS4, ACTR5, KDM5C, PRPF38A, ANAPC5, OXCT2, TIGD5, USP39, ISY1-RAB43, RPL35A, RSKR, SAMD10,
CNPY2, LARS1, PCYT1A, ELP6, PPCDC, KAT2A, LUC7L3, STAB1, WARS2, MMS19, MRPS12, MRGBP, BLTP2, MARS2, OST4, OSBP, RTEL1, HSPA8, PELP1, YY1, RABGGTB, COMMD3-BMI1, IPO13, TRIP13, LIAS,
MCM4, TMX2, DAD1, IMP4, GRPEL1, H2AC13, H2BC10, SNRPG, CHAF1B, H2BC18, TAF1C, MYH7B, PRKAA1, SUCLG1, KIF18B, PES1, CASP8AP2, ACTR8, CLTC, PCID2, NOL11, ILF3, PPP1R15A, EXOSC1, U2SURP,
CENPV, SF3B1, FBL, NCLN, PKMYT1, SMARCA5, FASTKD4, SNAPC4, CIT, EIF2B4, MLXIP, RHOQ, TACC3, GATD1, ISG20L2, POLR2H, POLR2J2, NSMCE1, PAICS, MYH9, CRACD, ACTR3, GSS, LLGL1, TP53RK,
POLR3E, COG8, UFC1, DKC1, C19orf53, POLR1G, HJURP, LYL1, BTF3L4, GNL3, PPP4R2, RPUSD4, RCOR1, CCDC116, FIP1L1, OGT, PSMD8, TPI1, ZPR1, NUTF2, CFLAR, QRSL1, TIMM23, CHKA, DLST,
UTP14A, ATP6V1G1, CCDC27, NPAS1, PEX7, BUD31, TRIAP1, TARS2, UNC50, MED18, ATG2A, CDK9, ZWINT, CRCP, CYCS, XRCC5, METTL16, PPP1R35, H2AZ1, NPIPA1, PNPT1, PSMD6, MAD2L1, TAF5L, CARS1,
ISY1, ANP32E, H3C11, TAF1D, ANKFY1, MOCS3, PRRC2C, ELOVL1, RPTOR, SNRNP27, ACTG1, MEPCE, PPFIA4, PRR12, RGS11, SART3, PKM, RIOK2, GAR1, NOC2L, RTF2, TRMT5, RPL31, DPH1, NUP62,
EIF3D, FPGS, MED30, GCLC, SYVN1, PPCS, SNRNP200, STT3B, GTPBP6, MYO16, SPTSSA, C14orf93, SPDYE5, CHD4, DDX20, GSPT1, MRPL4, TIMM44, RMP24, CD33, SUV39H1, COX11, CHD1, REEP4, NAMPT,
HYOU1, LSM12, MRPL38, AK6, AP2S1, CDYL, SNAPC1, ACTR10, TCP1, EIF5AL1, GTPBP4, H2AB2, H2AB3, SNRPD1, CPD, GSE1, MCMBP, PSMB2, KBTBD11, EBNA1BP2, PLEKHN1, PPP1CB, RPL10A, VPS16, ATP5PO,
MRPL9, CENPI, CITED2, EIF2AK4, HECTD1, NUP43, PSAP, RANGAP1, DHX30, PPP1R21, ASH2L, RPLP1, GPR183, SOX12, TERF2, TTC27, POLG, THOC3, COX6C, PWWP3A, UBE2I, UFSP2, NCAPD3, OTOF, ZMAT2,
ARIH1, HIRA, FDXR, HSPBP1, RBX1, FBXO31, C1QBP, MAD2L1BP, PHB2, KMT5A, EPRS1, GTF2B, SRCAP, YIPF3, FASN, TNPO3, LCE1E, PCNT, EIF3F, NUP214, SAE1, CEBPB, IPO11, PISD, DOHH,
GTF2IRD1, PPP1R10, USP35, ABHD11, KIN, PEX26, RANBP3, EEFSEC, AFG2A, ATP5F1A, CGB3, GADD45GIP1, ZNF830, CMPK1, PRIM1, ALG1, ELP4, MYBL2, NAA10, TFAP4, TOMM20, CT45A3, SRSF7, ANO2, CDC37,
EGR2, DERL2, DHX16, ETF1, ETV5, MED25, ROMO1, USP17L12, PDCD11, SH3GL1, URB1, ICMT, NCBP1, NEFM, FTSJ3, TICRR, ZNF236, NAA30, SEC63, NXPH4, RNF40, RRP12, PTBP1, PPP1R11, KLHL11,
NANOS1, TPR, UFD1, FGD5, DTL, MTCH2, RPF1, SPATS2, SDAD1, TM2D3, TUT1, UPF1, PRC1, ATXN2, KHDC4, EIF5A, EXOSC2, FLYWCH1, RINT1, USP5, ANKRD11, PHF12, CYC1, RRP1, TBCK,
H2AC7, ZNG1A, COX7C, EFR3A, KLHDC8A, AIFM1, ARID3A, GPKOW, USH1G, DNAJC8, IK, KMT2A, ATP13A1, GARS1, MGAT1, OSGEP, UBE4B, CRLS1, TNNT1, SHMT1, EIF3H, RGL1, RPL11, BANF1, DROSHA,
ATP5F1C, NPIPA3, WTAP, H2BC6, NAA40, ELP3, METTL14, MTA2, RAP2B, UQCRC2, DDX52, POLE4, GEMIN8, MAPK8IP2, PRPF4, SNIP1, ANKLE2, ARID3C, MRPL48, RPL7, MRPS6, HNRNPH1, MTERF4, EIF5B, NAA38,
ZNF281, GNB1L, ILF2, KRR1, RPL13A, TRIP12, H2AC11, TRIM11, MBD3L2, TP53TG3, TP53TG3B, TP53TG3C, WDR33, DNTTIP2, H2AC6, AKIRIN2, AGT, SRSF10, TRAIP, BCS1L, LARS2, CGB2, EIF2B2, NDUFAB1, PSMB7,
LMO2, E4F1, ERCC6L, COASY, MFN2, PTPA, ZC3H18, NFYA, TRAPPC8, COQ3, KRT9, MAT2A, THOC7, PRPF40B, TOP2A, DDIT3, BICRA, TBC1D17, CRNKL1, HNRNPL, PSMC1, ADCY3, CTC1, RPE, MRPL46,
TTI1, COX4I2, DGCR8, VIRMA, MIS18BP1, SIN3B, SUPT4H1, CDAN1, CDK7, OSTC, PSTK, TCERG1, COMMD2, TRIM47, COX4I1, EXOC2, MRPL45, TADA3, MVK, PAM16, GATB, PCIF1, UTP15, CCT6A, EIF3E,
LIG3, FDPS, TNRC18, AGPS, HAUS3, PET117, SPRTN, ZMIZ1, DDX17, ATP5MF-PTCD1, H2BC17, H3C7, PTCD1, TBCD, TAF5, ABCE1, ACTG2, PANK1, ZKSCAN1, CELF1, HNRNPA3, REXO1, AURKA, DDX59, FH,
SLC4A5, UNC119B, EMSY, CUL7, PPAN, PPAN-P2RY11, UPF3A, PPP1R9B, TSFM, HSPA14, NPIPB9, CREB3L4, HEATR1, RADIL, RPL34, PRMT7, ATP6V1D, DRAP1, GPSM3, ARMC7, HAUS7, NELFCD, NSMCE4A, RACGAP1, TBL3,
ORC6, HEMK2, ELP5, TPSG1, MTRNR2L8, CENPK, NVL, PEDS1, H2BC12, IRF8, H3C4, SKIC8, BAZ1B, RMP64, C12orf75, POT1, HNRNPC, POLR2F, CDC73, RSL1D1, REN, ATG9B, ADAMTS13, SUB1, EIF2AK1,
H3C10, HYPK, KIFC2, RRP9, LRRC45, HEATR3, NES, SAP18, SCO2, SS18, COPS3, HTATSF1, NSUN4, TUBGCP5, MBLAC1, TSPYL1, ZBTB12, IER3IP1, PDCD2L, LETM1, PNN, DDX18, HMGB3, NBPF15, ATXN1,
CORO1A, GINS3, MYORG, NAA20, NIP7, YEATS2, COL6A2, NKAP, NOL9, CLPTM1, ELAVL1, AFF2, SLBP, DYRK1A, RPL19, RPL36AL, COX5A, SNX33, SPTBN2, MRPL15, TMPRSS2, WDR25, YARS1, HMGCS1, COX15,
SCRIB, FOXM1, ISCA1, SLC4A1, WRAP53, H3C2, NR2C2AP, ANKRD49, LRP3, SLU7, DHPS, DPH6, GTF3C4, HIVEP3, STRN, GCSH, RCL1, TTC7A, F8A1, F8A2, F8A3, MED23, PARP3, AARS2, DYNLL1,
THOP1, PPP1R8, NDUFA11, NOP10, ARPC2, GUK1, RGPD8, RPIA, TOMM40, KIF22, ZNF827, ETNK2, NAA50, POLA2, PRDM10, MRPS14, PMF1-BGLAP, TERT, TSLIG3B, IPO5, MED27, NUS1, COQ2, MED24, NAA15,
INTS11, DCTN2, NUP205, ARHGAP39, PRKDC, VARS2, KMT2B, MYL12B, PPIA, B3GNT8, COPS2, LSM7, OAZ3, RBM12, TOMM70, CCNQ, THAP5, UPF2, HUS1, RAB6C, DYNLT4, GGT6, DDX28, MED15, TUBB3,
ADAP1, SNU13, PRAMEF5, PSME3, SMARCA4, MRPL18, TMEM258, MIS18A, NBAS, NDUFB11, MATK, RPL26, VPS45, INTS9, PFDN5, ATP6V1E1, DHX8, HOXD9, PWWP2A, TRAPPC5, CT45A6, KDM3B, ELOC, THAP11, CCDC144NL,
NUDCD3, OGFR, RPA3, XRCC2, MAP3K7, MTOR, PTGIR, SLC25A42, MRC2, MYCBP2, SRGAP2B, SRGAP2C, SRRM2, ANKRD10, RPL36A, UGP2, COQ4, RICTOR, DIAPH2, NUP88, SKIC2, NEMP1, CTAGE4, DNAJB2, FAM171B,
TKT, CDC7, TPT1, RNF187, HOXC11, LENG8, MTG1, FASTKD5, PAK2, RILPL2, CHD2, CSTF3, EIF3J, LSM3, PEX1, RPA1, SPAG5, MAP7D1, ZNF580, DLGAP4, MRPL37, SARDH, STK3, TEKT4, USP17L19,
UXS1, HAUS8, PRAMEF7, SRP68, CMIP, HAUS4, BRD10, KLC3, SESN2, SYF2, ZBTB7B, BRD8, DDX10, ARPC5, FBXO8, IPO7, MBNL1, ODAD1, SIRT7, SLC35B1, PABPC1L, SCGB1C1, VPS11, WDR7, CYP2R1,
SLC22A12, SLC22A23, ARHGEF5, IGBP1, TENT4B, EIF2S2, LINGO4, ZNF219, BRD7, B3GALT4, NOM1, NT5C1B, GNB1, UBE2L3, SCAF1, SLC9A1, SUCLA2, MEF2D, SACK1H, ANKRD63, GLI4, HSCB, NINJ2, RSL24D1, TBC1D16,
THG1L, PDXK, ENY2, TBCA, E2F4, GARIN5A, TNIP1, MRPL10, NAPA, C3orf36, FBXO5, DOCK6, DPH2, PGLYRP1, LCN10, CHRND, NT5C1B-RDH14, PARS2, VMA12, TAS2R30, ALG1L1P, DOT1L, GDF2, RABGEF1, PSMD4,
AP2M1, CES4A, MRPS2, AFF1, NEDD1, PGBD2, SEPTIN7, AASDHPPT, AGAP5, DNASE1L3, RNMT, RPAP2, ACO2, CCDC59, RUMY4, PRRT4, PRAMEF8, SETDB1, SLC20A1, SPDYE6, ANAPC10, DDI2, TBC1D22B, DGAT1, GDF1,
NUP155, PGS1, SNRPC, SPTLC1, POLR1A, SNX15, SUPT16H, CALD1, LRRC57, ZNF322, FKBP2, POLR3A, ST6GALNAC4, SUPT7L, DNMBP, SINHCAF, FIBCD1, FCMR, WASHC4, RPP30, SNW1, USP32, ACSL4, EPN1, KPRP,
CPSF6, DENND2A, FUT6, BIRC6, GPR88, SLC38A7, RUMY2, ABCD4, COA6, CSE1L, TAPBP, USP8, ZNHIT3, KCNG4, MANF, UNKL, ZFTA, INO80, TEX10, SRRM1, UBA1, IER5, P3H3, PGAM1, SLC52A2,
FXN, SLC39A9, TEN1, BAP1, OXCT1, USP17L3, GNL2, SEPSECS, ZNF648, ADAT3, CCDC142, KIF3C, WDR82, ARID2, EMC3, GOLGA6A, PGBDF, RPL7L1, ERCC1, USP37, ACTR2, ZNF652, GPR45, LYPD2, NAA35,
SCNN1D, RAD17, SPRY3, TCEAL1, ATR, UGGT1, CTAGE9, FOXK1, PIK3R2, SP3, FOXH1, TRMT6, TTYH1, ARMH3, CSTF1, SMN1, SMN2, GTF2IRD2, H3C8, PGGT1B, SCFD1, PSMG1, SF3B4, YAP1, ORC2,
SFRP2, DGLUCY, CNOT3, MAGOHB, MON1B, POP1, EPHB4, GAS2L2, PRPF39, TOP3A, AATF, GATC, WDR5, PRRC2A, LIAT1, CDC5L, CHTF18, GPHRB, RPN2, CWC15, H2AC16, LRPPRC, PDSS2, RAD51, FECH,
TINF2, VPS37B, CMTR1, KLHL36, SIGLEC1, SLC25A22, LIPT2, RNF8, SMC6, GNAI3, UBE2G2, YBEY, ASCL5, SLC38A2, ABCA7, SELENOH, ENTPD4, GINS1, CDC20, KAT7, LHX9, ALKBH6, ANKRD33B, KRTAP10-12, OGA,
SMIM3, CROCC, IER5L, MCRS1, SAP130, CDK2AP2, NPIPB3, PAOX, PFDN6, SREBF2, TNK1, CSNK1A1, CYP27B1, RFFL, MRPL54, REXO2, JMJD1C, MAD1L1, KRTAP4-5, MEX3C, WDR20, ABCF2, ADCY5, GET3, NASP,
YWHAZ, MCOLN1, PCBP2, PRKRIP1, WAC, ZBTB35, ZNF492, NAT16, SNAP29, CDCA7L, DNASE2, ABT1, LSM5, TCEA1, RBSN, B3GALT6, CLDN15, GRK1, PABPN1L, PRICKLE1, QSOX1, RFT1, SYS1, GALE, STUB1,
CUL2, ZDHHC8, MED21, RHBDF1, TMEM82, LRRC10, CARS2, CHAMP1, KRT84, SEC61A2, ALS2CL, CASTOR2, GFM1, LAIR1, MMGT1, SFPQ, IPO4, MIPEP, PABPN1, SLFNL1, CD300LD, SACK1C, POLR1E, PRELID3B, CCDC85A,
MTCL2, SMARCD3, UQCRHL, ZNF541, CIRBP, ATMIN, COX10, POLM, MYL6, RNASEH2A, RPL17-C18orf32, ADGRG1, PILRA, ERAL1, KIAA1614, MATN3, SNRNP35, KNTC1, MRPL42, RBMX, TXNIP, CD81, HSD11B1L, NOTUM, HAPSTR1,
EFL1, SIK3, COX20, CWC22, HAUS2, RPP25, SLC35D1, SPAG7, CDC25B, ESS2, EEF1G, LBP, PMPCB, SLAMF8, CPSF3, GABPA, PUS1, MTSS2, POLD1, RABEP1, CDIP1, DSN1, MRPL55, PSKH2, SERPINB1,
TOP1MT, HSPB8, NME6, RAD52, AAAS, GOLGA6D, HMBS, HNRNPCL1, MT1X, PLXND1, TFIP11, TUBGCP3, ANKRD20A4P, FOXG1, MRE11, RNF126, AKT1S1, ALG6, KDSR, PEX3, CHTF8, SCN4A, WDR4, ZNF445, CPSF7,
MED10, PLAGL2, RENBP, STIP1, ERI1, RNF166, PRKAB2, SKA3, TOPBP1, TPM2, VEZF1
